Organism: Homo sapiens
Source: Harmonizome dataset CMAP Signatures of Differentially Expressed Genes for Small Molecules
Set type: small molecule perturbation
Association: gene-small molecule associations by differential expression of gene following small molecule perturbation
Measurement: gene expression by microarray

Increased expression (100):
- DBF4B (DBF4B-CDC7 kinase regulatory subunit)
- FUT4 (fucosyltransferase 4)
- RAD52 (RAD52 DNA repair protein)
- HAAO (3-hydroxyanthranilate 3,4-dioxygenase)
- CD200 (CD200 molecule)
- CNTNAP2 (contactin associated protein 2)
- SMIM14 (small integral membrane protein 14)
- ATF6B (activating transcription factor 6 beta)
- ADAMTS13 (ADAM metallopeptidase with thrombospondin type 1 motif 13)
- ASIC3 (acid sensing ion channel subunit 3)
- ARHGEF28 (Rho guanine nucleotide exchange factor 28)
- FBXO9 (F-box protein 9)
- SLC26A2 (solute carrier family 26 member 2)
- HOMER3 (homer scaffold protein 3)
- SLC24A1 (solute carrier family 24 member 1)
- CDH8 (cadherin 8)
- HNMT (histamine N-methyltransferase)
- PBX2 (PBX homeobox 2)
- HSF2 (heat shock transcription factor 2)
- RNF126P1 (ring finger protein 126 pseudogene 1)
- KRT83 (keratin 83)
- PRPH (peripherin)
- SYNJ2 (synaptojanin 2)
- ZFP36L2 (ZFP36 like 2 zinc finger CCCH-type)
- AK2 (adenylate kinase 2)
- PRSS53 (serine protease 53)
- VIPR1 (vasoactive intestinal peptide receptor 1)
- DOCK4 (dedicator of cytokinesis 4)
- LTB (lymphotoxin beta)
- COL8A1 (collagen type VIII alpha 1 chain)
- NPTX2 (neuronal pentraxin 2)
- WHRN (whirlin)
- ADAM17 (ADAM metallopeptidase domain 17)
- MAP4 (microtubule associated protein 4)
- KCNK2 (potassium two pore domain channel subfamily K member 2)
- MFAP3L (microfibril associated protein 3 like)
- C19orf73 (chromosome 19 open reading frame 73)
- VWA5A (von Willebrand factor A domain containing 5A)
- WNK1 (WNK lysine deficient protein kinase 1)
- PLK3 (polo like kinase 3)
- SPRR1B (small proline rich protein 1B)
- EHBP1L1 (EH domain binding protein 1 like 1)
- KRT24 (keratin 24)
- MTA1 (metastasis associated 1)
- COLEC10 (collectin subfamily member 10)
- TUBA3C (tubulin alpha 3c)
- MPPE1 (metallophosphoesterase 1)
- EFNB3 (ephrin B3)
- DOCK5 (dedicator of cytokinesis 5)
- MYH6 (myosin heavy chain 6)
- CDKAL1 (CDKAL1 threonylcarbamoyladenosine tRNA methylthiotransferase)
- MRM1 (mitochondrial rRNA methyltransferase 1)
- GRIK5 (glutamate ionotropic receptor kainate type subunit 5)
- CACNA1H (calcium voltage-gated channel subunit alpha1 H)
- S100A8 (S100 calcium binding protein A8)
- ERCC2 (ERCC excision repair 2, TFIIH core complex helicase subunit)
- MYL10 (myosin light chain 10)
- COL4A6 (collagen type IV alpha 6 chain)
- RHBG (Rh family B glycoprotein)
- LTB4R (leukotriene B4 receptor)
- NPY6RP (neuropeptide Y receptor Y6, pseudogene)
- TM4SF1 (transmembrane 4 L six family member 1)
- AHNAK2 (AHNAK nucleoprotein 2)
- SPTBN1 (spectrin beta, non-erythrocytic 1)
- EZR (ezrin)
- BMP5 (bone morphogenetic protein 5)
- ARHGAP33 (Rho GTPase activating protein 33)
- SLCO4C1 (solute carrier organic anion transporter family member 4C1)
- ARHGDIB (Rho GDP dissociation inhibitor beta)
- NRP2 (neuropilin 2)
- EGFR (epidermal growth factor receptor)
- HOXC4 (homeobox C4)
- KIAA0319L (KIAA0319 like)
- TMEM242 (transmembrane protein 242)
- RFPL1S (RFPL1 antisense RNA 1)
- VASH2 (vasohibin 2)
- TSPAN9 (tetraspanin 9)
- SIRT5 (sirtuin 5)
- APOC1 (apolipoprotein C1)
- VAC14 (VAC14 component of PIKFYVE complex)
- CEP97 (centrosomal protein 97)
- FZR1 (fizzy and cell division cycle 20 related 1)
- CERS4 (ceramide synthase 4)
- SLC48A1 (solute carrier family 48 member 1)
- ZNF473 (zinc finger protein 473)
- ZNF287 (zinc finger protein 287)
- GK2 (glycerol kinase 2)
- TNS1 (tensin 1)
- SCAI (suppressor of cancer cell invasion)
- PCDH1 (protocadherin 1)
- HBS1L (HBS1 like translational GTPase)
- FKBP8 (FKBP prolyl isomerase 8)
- ITSN1 (intersectin 1)
- TMPRSS15 (transmembrane serine protease 15)
- DNAJB12 (DnaJ heat shock protein family (Hsp40) member B12)
- SAFB (scaffold attachment factor B)
- GSDMD (gasdermin D)
- SLC12A8 (solute carrier family 12 member 8)
- ACTC1 (actin alpha cardiac muscle 1)
- ZNF79 (zinc finger protein 79)

Decreased expression (96):
- GMPR (guanosine monophosphate reductase)
- NT5C (5', 3'-nucleotidase, cytosolic)
- NEK11 (NIMA related kinase 11)
- ERN2 (endoplasmic reticulum to nucleus signaling 2)
- CIDEC (cell death inducing DFFA like effector c)
- TCTN2 (tectonic family member 2)
- ERMAP (erythroblast membrane associated protein (Scianna blood group))
- ZNF141 (zinc finger protein 141)
- LIN7A (lin-7 cell polarity scaffold A)
- RAB30 (RAB30, member RAS oncogene family)
- MUL1 (mitochondrial E3 ubiquitin protein ligase 1)
- PGGHG (protein-glucosylgalactosylhydroxylysine glucosidase)
- CHAC1 (ChaC glutathione specific gamma-glutamylcyclotransferase 1)
- IRF1 (interferon regulatory factor 1)
- CTSF (cathepsin F)
- USP5 (ubiquitin specific peptidase 5)
- SLC2A8 (solute carrier family 2 member 8)
- LSM14B (LSM family member 14B)
- ZNF211 (zinc finger protein 211)
- CAPN15 (calpain 15)
- LCP1 (lymphocyte cytosolic protein 1)
- TMEM121 (transmembrane protein 121)
- HOXC10 (homeobox C10)
- CCDC186 (coiled-coil domain containing 186)
- ITGA10 (integrin subunit alpha 10)
- FBXO31 (F-box protein 31)
- PDPR (pyruvate dehydrogenase phosphatase regulatory subunit)
- HIRA (histone cell cycle regulator)
- ABLIM3 (actin binding LIM protein family member 3)
- DCLRE1A (DNA cross-link repair 1A)
- ARC (activity regulated cytoskeleton associated protein)
- CD83 (CD83 molecule)
- ZNF8 (zinc finger protein 8)
- FOSL1 (FOS like 1, AP-1 transcription factor subunit)
- H2BC11 (H2B clustered histone 11)
- C3 (complement C3)
- NPFFR1 (neuropeptide FF receptor 1)
- C1orf105 (chromosome 1 open reading frame 105)
- PRSS22 (serine protease 22)
- ZSCAN31 (zinc finger and SCAN domain containing 31)
- ZNF428 (zinc finger protein 428)
- MICAL3 (microtubule associated monooxygenase, calponin and LIM domain containing 3)
- TRAIP (TRAF interacting protein)
- MICALL2 (MICAL like 2)
- PIK3R2 (phosphoinositide-3-kinase regulatory subunit 2)
- NCS1 (neuronal calcium sensor 1)
- PRR14L (proline rich 14 like)
- THBS3 (thrombospondin 3)
- ART1 (ADP-ribosyltransferase 1)
- SSBP3 (single stranded DNA binding protein 3)
- NIPAL2 (NIPA like domain containing 2)
- MSI1 (musashi RNA binding protein 1)
- MVP (major vault protein)
- CCDC121 (coiled-coil domain containing 121)
- TMEM120B (transmembrane protein 120B)
- ODAD2 (outer dynein arm docking complex subunit 2)
- SLC68A1 (solute carrier family 68 member 1)
- PRRG4 (proline rich and Gla domain 4)
- KLF2 (KLF transcription factor 2)
- LINC00115 (long independently transcribed non-coding RNA 115)
- IRF2BP1 (interferon regulatory factor 2 binding protein 1)
- VEGFC (vascular endothelial growth factor C)
- SPINK5 (serine peptidase inhibitor Kazal type 5)
- WNT10B (Wnt family member 10B)
- MNX1 (motor neuron and pancreas homeobox 1)
- ENO3 (enolase 3)
- CCDC69 (coiled-coil domain containing 69)
- FMOD (fibromodulin)
- IL12RB1 (interleukin 12 receptor subunit beta 1)
- OR7E156P (olfactory receptor family 7 subfamily E member 156 pseudogene)
- TMCC2 (transmembrane and coiled-coil domain family 2)
- ZNF484 (zinc finger protein 484)
- PUS7L (pseudouridine synthase 7 like)
- TGFBRAP1 (transforming growth factor beta receptor associated protein 1)
- SFT2D2 (SFT2 domain containing 2)
- RP2 (RP2 activator of ARL3 GTPase)
- CNGB3 (cyclic nucleotide gated channel subunit beta 3)
- SLC3A1 (solute carrier family 3 member 1)
- TESC (tescalcin)
- NKX3-2 (NK3 homeobox 2)
- TMEM184C (transmembrane protein 184C)
- NALF2 (NALCN channel auxiliary factor 2)
- F2R (coagulation factor II thrombin receptor)
- HYI (hydroxypyruvate isomerase (putative))
- ASH1L (ASH1 like histone lysine methyltransferase)
- RASAL1 (RAS protein activator like 1)
- CCDC88C (coiled-coil and HOOK domain protein 88C)
- NAA80 (N-alpha-acetyltransferase 80, NatH catalytic subunit)
- ZNF770 (zinc finger protein 770)
- INO80D (INO80 complex subunit D)
- TWSG1 (twisted gastrulation BMP signaling modulator 1)
- ARHGDIG (Rho GDP dissociation inhibitor gamma)
- FRS2 (fibroblast growth factor receptor substrate 2)
- HOOK1 (hook microtubule tethering protein 1)
- SAYSD1 (SAYSVFN motif domain containing 1)
- ZNF76 (zinc finger protein 76)

Set: hydroxyzine-1524
